Organism: Homo sapiens
Source: Harmonizome dataset Tahoe Therapeutics Tahoe 100M Perturbation Atlas
Set type: drug perturbation
Association: gene-drug perturbation associations by differential expression of gene following drug perturbation
Measurement: gene expression by RNA-seq

Increased expression (100):
AKAP12, TRIO, SERPINE1, MYH9, MT2A, CRIM1, DST, PLAT, DCBLD2, CREB5, CDH13, PALM2AKAP2, ADAMTS6, PHLDB2, UAP1, TMSB10, FNDC3B, SAMD4A, AHNAK, SPTBN1, SPTAN1, CAVIN1, TGFB2, PLOD2, ABL2,
LOX, FLNB, APP, HDAC9, MB21D2, ACTN4, ELL2, TNIP1, RUNX1, CALM2, FBN1, ACTG1, ANKRD1, KCNQ5, ERRFI1, SMURF2, MICAL2, TENM3, CORO1C, PDE1C, MSN, EXT1, NHS, TSC22D2, SFTPA2,
VCL, ABCA1, TPM1, MYL12A, SDK1, RND3, BCL2L1, DTNA, ARL15, NEK7, FLNA, SIPA1L3, CCN2, HUWE1, CLU, LIMA1, SYT12, PLEC, CDH2, ITGB1, HEG1, ASPH, NAV2, NFE2L1, TPM4,
LMO7, TLE4, PTPRM, ATXN1, ERBIN, PRRC2C, LIMCH1, TUFT1, ATP13A3, ZEB2, SYNE1, FSTL1, FAT1, DYNC1H1, IQGAP1, HSP90AA1, GLIS3, PICALM, LRRFIP1, OXTR, PRELID2, DAB2, BNIP3L, HIVEP2, IGF2R

Decreased expression (100):
- IGFBP3 (insulin like growth factor binding protein 3)
- VIM (vimentin)
- SPARC (secreted protein acidic and cysteine rich)
- HSPA5 (heat shock protein family A (Hsp70) member 5)
- PODXL (podocalyxin like)
- ZC3HAV1 (zinc finger CCCH-type containing, antiviral 1)
- DLG1 (discs large MAGUK scaffold protein 1)
- S100A6 (S100 calcium binding protein A6)
- NDRG1 (N-myc downstream regulated 1)
- IFIT2 (interferon induced protein with tetratricopeptide repeats 2)
- SUCNR1 (succinate receptor 1)
- MYADM (myeloid associated differentiation marker)
- MARCKS (myristoylated alanine rich protein kinase C substrate)
- P4HB (prolyl 4-hydroxylase subunit beta)
- RSAD2 (radical S-adenosyl methionine domain containing 2)
- CSTB (cystatin B)
- MRPS6 (mitochondrial ribosomal protein S6)
- COL5A1 (collagen type V alpha 1 chain)
- MEIS2 (Meis homeobox 2)
- CCND1 (cyclin D1)
- EGFR (epidermal growth factor receptor)
- SLC39A11 (solute carrier family 39 member 11)
- ZBTB20 (zinc finger and BTB domain containing 20)
- SLC38A1 (solute carrier family 38 member 1)
- IFIT3 (interferon induced protein with tetratricopeptide repeats 3)
- P4HA1 (prolyl 4-hydroxylase subunit alpha 1)
- BHLHE40 (basic helix-loop-helix family member e40)
- SEMA5A (semaphorin 5A)
- CD109 (CD109 molecule)
- ZFP36L1 (ZFP36 like 1 zinc finger CCCH-type)
- ERO1A (endoplasmic reticulum oxidoreductase 1 alpha)
- SLC5A3 (solute carrier family 5 member 3)
- CANX (calnexin)
- ANKIB1 (ankyrin repeat and IBR domain containing 1)
- TAX1BP1 (Tax1 binding protein 1)
- FN1 (fibronectin 1)
- TIMP2 (TIMP metallopeptidase inhibitor 2)
- BIRC6 (baculoviral IAP repeat containing 6)
- TAGLN2 (transgelin 2)
- TTC3 (tetratricopeptide repeat domain 3)
- SCD (stearoyl-CoA desaturase)
- GOLGA4 (golgin A4)
- B2M (beta-2-microglobulin)
- DIRAS3 (DIRAS family GTPase 3)
- FNDC3A (fibronectin type III domain containing 3A)
- MX2 (MX dynamin like GTPase 2)
- GULP1 (GULP PTB domain containing engulfment adaptor 1)
- RIGI (RNA sensor RIG-I)
- RPS6KA2 (ribosomal protein S6 kinase A2)
- PRSS23 (serine protease 23)
- FTH1 (ferritin heavy chain 1)
- INSIG1 (insulin induced gene 1)
- HIVEP3 (HIVEP zinc finger 3)
- TGFB1 (transforming growth factor beta 1)
- TFPI (tissue factor pathway inhibitor)
- RNF168 (ring finger protein 168)
- PDIA3 (protein disulfide isomerase family A member 3)
- IARS1 (isoleucyl-tRNA synthetase 1)
- SLC25A37 (solute carrier family 25 member 37)
- LDHA (lactate dehydrogenase A)
- HSP90B1 (heat shock protein 90 beta family member 1)
- LIMS1 (LIM zinc finger domain containing 1)
- CDK13 (cyclin dependent kinase 13)
- RPL35A (ribosomal protein L35a)
- VDAC1 (voltage dependent anion channel 1)
- CMIP (c-Maf inducing protein)
- GNAS (GNAS complex locus)
- OASL (2'-5'-oligoadenylate synthetase like)
- HIP1 (huntingtin interacting protein 1)
- LMNA (lamin A/C)
- SH3KBP1 (SH3 domain containing kinase binding protein 1)
- EPAS1 (endothelial PAS domain protein 1)
- SAMD9 (sterile alpha motif domain containing 9)
- SOD2 (superoxide dismutase 2)
- RPS6KC1 (ribosomal protein S6 kinase C1)
- FOSL1 (FOS like 1, AP-1 transcription factor subunit)
- WARS1 (tryptophanyl-tRNA synthetase 1)
- ABI3BP (ABI family member 3 binding protein)
- CEP350 (centrosomal protein 350)
- GPBP1 (GC-rich promoter binding protein 1)
- DGKG (diacylglycerol kinase gamma)
- PIK3C2A (phosphatidylinositol-4-phosphate 3-kinase catalytic subunit type 2 alpha)
- CXXC5 (CXXC finger protein 5)
- FNBP4 (formin binding protein 4)
- PPFIBP1 (PPFIB scaffold protein 1)
- ARID4B (AT-rich interaction domain 4B)
- FLT1 (fms related receptor tyrosine kinase 1)
- MON2 (MON2 regulator of endosome-to-Golgi trafficking)
- PFN1 (profilin 1)
- IL7R (interleukin 7 receptor)
- ITGA5 (integrin subunit alpha 5)
- IKBIP (IKBKB interacting protein)
- KDM6A (lysine demethylase 6A)
- KIFAP3 (kinesin associated protein 3)
- CDC42EP3 (CDC42 effector protein 3)
- DDX60 (DExD/H-box helicase 60)
- NUFIP2 (nuclear FMR1 interacting protein 2)
- NFIX (nuclear factor I X)
- IFI16 (interferon gamma inducible protein 16)
- CEP170 (centrosomal protein 170)

Set: Peretinoin_A-172
Peretinoin perturbation in A-172 cell line (Tahoe Therapeutics)
